# CPC007 A549 6H-ncgc00188535-01-10.0

Organism: Homo sapiens
Source: Enrichr library LINCS L1000 Chem Pert
Set type: genes differentially expressed after treatment with a drug or compound
Resource: https://clue.io/

Up-regulated or higher (53):
- ADRA1A (adrenoceptor alpha 1A)
- ADRB3 (adrenoceptor beta 3)
- AMDHD2 (amidohydrolase domain containing 2)
- AMZ2 (archaelysin family metallopeptidase 2)
- ANK2 (ankyrin 2)
- APBA1 (amyloid beta precursor protein binding family A member 1)
- BMP2K (BMP2 inducible kinase)
- BMP7 (bone morphogenetic protein 7)
- BTF3P11 (basic transcription factor 3 pseudogene 11)
- C6orf62 (chromosome 6 open reading frame 62)
- CASKIN2 (CASK interacting protein 2)
- CCDC25 (coiled-coil domain containing 25)
- CD7 (CD7 molecule)
- CEP104 (centrosomal protein 104)
- CPNE6 (copine 6)
- DBH (dopamine beta-hydroxylase)
- DHRS11 (dehydrogenase/reductase 11)
- DHRS12 (dehydrogenase/reductase 12)
- DNAI2 (dynein axonemal intermediate chain 2)
- DYSF (dysferlin)
- ELF5 (E74 like ETS transcription factor 5)
- ELK1 (ETS transcription factor ELK1)
- ERC2 (ELKS/RAB6-interacting/CAST family member 2)
- FDPS (farnesyl diphosphate synthase)
- FOXC2 (forkhead box C2)
- GAR1 (GAR1 ribonucleoprotein)
- GPATCH1 (G-patch domain containing 1)
- HEBP1 (heme binding protein 1)
- HLF (HLF transcription factor, PAR bZIP family member)
- HLTF (helicase like transcription factor)
- IGHM (immunoglobulin heavy constant mu)
- IL16 (interleukin 16)
- LMO4 (LIM domain only 4)
- LSM14A (LSM14A mRNA processing body assembly factor)
- PCNA (proliferating cell nuclear antigen)
- PHKB (phosphorylase kinase regulatory subunit beta)
- PLXDC1 (plexin domain containing 1)
- PTK2B (protein tyrosine kinase 2 beta)
- RBM10 (RNA binding motif protein 10)
- RECK (reversion inducing cysteine rich protein with kazal motifs)
- RERGL (RERG like)
- RFPL2 (ret finger protein like 2)
- RFX1 (regulatory factor X1)
- RPL31 (ribosomal protein L31)
- SLC35E2A (solute carrier family 35 member E2A (pseudogene))
- SLC38A6 (solute carrier family 38 member 6)
- SPN (sialophorin)
- SPPL2B (signal peptide peptidase like 2B)
- SQLE (squalene epoxidase)
- TAX1BP1 (Tax1 binding protein 1)
- TNPO2 (transportin 2)
- ZNF821 (zinc finger protein 821)
- ZNF83 (zinc finger protein 83)

Down-regulated or lower (25):
- CPOX (coproporphyrinogen oxidase)
- CDK6 (cyclin dependent kinase 6)
- ANKRD10 (ankyrin repeat domain 10)
- CLOCK (clock circadian regulator)
- ABCB6 (ATP binding cassette subfamily B member 6 (LAN blood group))
- CPS1 (carbamoyl-phosphate synthase 1)
- DPF2 (double PHD fingers 2)
- CNTFR (ciliary neurotrophic factor receptor)
- IGFALS (insulin like growth factor binding protein acid labile subunit)
- KCNJ12 (potassium inwardly rectifying channel subfamily J member 12)
- COPS8 (COP9 signalosome subunit 8)
- POU4F2 (POU class 4 homeobox 2)
- SYNRG (synergin gamma)
- CCDC33 (coiled-coil domain containing 33)
- ACBD3 (acyl-CoA binding domain containing 3)
- CCND3 (cyclin D3)
- KLK8 (kallikrein related peptidase 8)
- SMYD3 (SET and MYND domain containing 3)
- HLA-DRA (major histocompatibility complex, class II, DR alpha)
- GOLGA2 (golgin A2)
- CCDC40 (coiled-coil domain 40 molecular ruler complex subunit)
- PHC1 (polyhomeotic homolog 1)
- TJP1 (tight junction protein 1)
- KIF5B (kinesin family member 5B)
- ME2 (malic enzyme 2)
